Organism: Homo sapiens
Source: Harmonizome dataset CMAP Signatures of Differentially Expressed Genes for Small Molecules
Set type: small molecule perturbation
Association: gene-small molecule associations by differential expression of gene following small molecule perturbation
Measurement: gene expression by microarray

Increased expression (99):
- SUGP2 (SURP and G-patch domain containing 2)
- SLCO3A1 (solute carrier organic anion transporter family member 3A1)
- CYP2A7 (cytochrome P450 family 2 subfamily A member 7)
- LOC647070
- KLHL28 (kelch like family member 28)
- ERCC4 (ERCC excision repair 4, endonuclease catalytic subunit)
- GLIPR1 (GLI pathogenesis related 1)
- KLF15 (KLF transcription factor 15)
- RASL11B (RAS like family 11 member B)
- DOK4 (docking protein 4)
- ZBED1 (zinc finger BED-type containing 1)
- TTLL4 (tubulin tyrosine ligase like 4)
- LMF2 (lipase maturation factor 2)
- MAPK8 (mitogen-activated protein kinase 8)
- TRMO (tRNA methyltransferase O)
- URB1 (URB1 ribosome biogenesis factor)
- MAGED2 (MAGE family member D2)
- CFAP70 (cilia and flagella associated protein 70)
- TMEM176A (transmembrane protein 176A)
- SPDEF (SAM pointed domain containing ETS transcription factor)
- PITPNM1 (phosphatidylinositol transfer protein membrane associated 1)
- IGHG1 (immunoglobulin heavy constant gamma 1 (G1m marker))
- SLC6A4 (solute carrier family 6 member 4)
- WWTR1 (WW domain containing transcription regulator 1)
- BRD1 (bromodomain containing 1)
- RNFT2 (ring finger protein, transmembrane 2)
- CNTFR (ciliary neurotrophic factor receptor)
- PEX19 (peroxisomal biogenesis factor 19)
- DYNC1I1 (dynein cytoplasmic 1 intermediate chain 1)
- GGA1 (golgi associated, gamma adaptin ear containing, ARF binding protein 1)
- SIRPA (signal regulatory protein alpha)
- ACADS (acyl-CoA dehydrogenase short chain)
- NRGN (neurogranin)
- PTGDS (prostaglandin D2 synthase)
- BLK (BLK proto-oncogene, Src family tyrosine kinase)
- RAB11B (RAB11B, member RAS oncogene family)
- ZMYM6 (zinc finger MYM-type containing 6)
- A4GNT (alpha-1,4-N-acetylglucosaminyltransferase)
- SETD4 (SET domain containing 4)
- TRAK1 (trafficking kinesin protein 1)
- FXR2 (FMR1 autosomal homolog 2)
- ADCY9 (adenylate cyclase 9)
- DNAJC16 (DnaJ heat shock protein family (Hsp40) member C16)
- MNAT1 (MNAT1 component of CDK activating kinase)
- SLC30A1 (solute carrier family 30 member 1)
- NR2F6 (nuclear receptor subfamily 2 group F member 6)
- FBLN1 (fibulin 1)
- STMN1 (stathmin 1)
- POGLUT1 (protein O-glucosyltransferase 1)
- HIPK2 (homeodomain interacting protein kinase 2)
- SH3BP2 (SH3 domain binding protein 2)
- DLG3 (discs large MAGUK scaffold protein 3)
- HCG9 (HLA complex group 9)
- DDIT3 (DNA damage inducible transcript 3)
- ZNF576 (zinc finger protein 576)
- LARP6 (La ribonucleoprotein 6, translational regulator)
- TMCC1 (transmembrane and coiled-coil domain family 1)
- ZC3H12A (zinc finger CCCH-type containing 12A)
- KIF2A (kinesin family member 2A)
- PCOTH (prostate and testis expressed opposite C1QTNF9B and MIPEP)
- BMP1 (bone morphogenetic protein 1)
- FGFR2 (fibroblast growth factor receptor 2)
- MTUS1 (microtubule associated scaffold protein 1)
- SPOCK1 (SPARC (osteonectin), cwcv and kazal like domains proteoglycan 1)
- SLPI (secretory leukocyte peptidase inhibitor)
- MMP17 (matrix metallopeptidase 17)
- CA1 (carbonic anhydrase 1)
- ZNF91 (zinc finger protein 91)
- PKNOX2 (PBX/knotted 1 homeobox 2)
- SON (SON DNA and RNA binding protein)
- CALCRL (calcitonin receptor like receptor)
- AGFG2 (ArfGAP with FG repeats 2)
- CYLC1 (cylicin 1)
- PDE4C (phosphodiesterase 4C)
- TTC3 (tetratricopeptide repeat domain 3)
- NPFFR1 (neuropeptide FF receptor 1)
- H4C11 (H4 clustered histone 11)
- BSDC1 (BSD domain containing 1)
- PPP1R10 (protein phosphatase 1 regulatory subunit 10)
- IL10RA (interleukin 10 receptor subunit alpha)
- NUDT2 (nudix hydrolase 2)
- NPRL2 (NPR2 like, GATOR1 complex subunit)
- B4GALT4 (beta-1,4-galactosyltransferase 4)
- ASIC1 (acid sensing ion channel subunit 1)
- WAS (WASP actin nucleation promoting factor)
- TIMM8A (translocase of inner mitochondrial membrane 8A)
- SUPT3H (SPT3 homolog, SAGA and STAGA complex component)
- EPHB2 (EPH receptor B2)
- AKAP8L (A-kinase anchoring protein 8 like)
- CCKAR (cholecystokinin A receptor)
- LINC00339 (long independently transcribed non-coding RNA 339)
- SQSTM1 (sequestosome 1)
- ZNF264 (zinc finger protein 264)
- RPS2 (ribosomal protein S2)
- NR4A1 (nuclear receptor subfamily 4 group A member 1)
- IFI35 (interferon induced protein 35)
- CYP17A1 (cytochrome P450 family 17 subfamily A member 1)
- TRAF6 (TNF receptor associated factor 6)
- CCDC87 (coiled-coil domain containing 87)

Decreased expression (95):
PADI1 PHOX2A PAK3 NRSN2 RELN DHRS9 GJC1 ATAD5 TENM4 KDM7A BCL2L14 ODAD2 SPON2 AHR KIF20B RSF1 DPP6 IL1RAPL2 LINC00574 ZBTB22 ANKZF1 CCK NELL2 PAFAH1B2 PHF21A
FSCN3 CA9 TEX15 NXPH3 PRSS53 OSGIN1 ZNF770 DOCK1 ABL2 PFAS CHRNB2 SLC28A1 ATG2B PODNL1 SOD3 PWP2 MAGOHB LIAS NMNAT2 KIR2DL5A SMPD2 ARHGEF3 TMEM127 ALLC SLC17A9
FGGY ACOT8 CNMD RAPGEFL1 SOCS7 LFNG MTARC1 UBQLN4 TSHZ2 MINDY3 OLFML2B KIFC3 PZP GBP2 BATF3 TGM3 VIPR1 CD8A FAM76A TMEM8B AGBL5 PF4 PRSS16 EMILIN2 HHLA1
RCOR3 EDA2R ERF CIC CLCN2 BNC1 SLC8B1 ERN2 TOR4A SLC7A7 HSPB7 COPZ2 ALDH2 CLPB LRRC15 ACSL5 GPRASP3 VSIG10 RAD54L DNASE1L2

Gene set: nifedipine-603
